Set: Lumateperone (tosylate)_H4
Species: Homo sapiens
Database: Harmonizome dataset Tahoe Therapeutics Tahoe 100M Perturbation Atlas
Description: Lumateperone (tosylate) perturbation in H4 cell line (Tahoe Therapeutics)
Set type: drug perturbation
Association: gene-drug perturbation associations by differential expression of gene following drug perturbation
Measurement: gene expression by RNA-seq

Increased expression (100):
COL6A3, ASPH, ZC3HAV1, KYNU, PLOD2, MAP4K4, PRELID2, ZSWIM6, GRB10, INTS6, IFIT2, PTPRD, AKAP12, RIGI, HNRNPA2B1, NFE2L1, DCBLD2, VEGFC, PDLIM5, GLIS3, HSPA8, DSCAM, ITGB3BP, VCL, MYH9,
ERRFI1, SDK1, MBNL1, GFPT2, ANKRD36, HYOU1, HERC5, MACF1, RNF144A, WWTR1, HOMER1, NAV2, DOCK5, EGFR, SPTAN1, KPNA4, SUMF1, SMAD3, SETX, GRAMD1B, IFIT3, AEBP2, HDAC4, WWOX, STXBP1,
DDX60, HIVEP2, RUNX1, HUWE1, DYNC1H1, ITGA2, MAF, NEDD4L, PHF3, LNPEP, ANO6, BRIP1, UMAD1, RAD51B, TRPC1, MPP2, NUMA1, MYCBP2, NR3C1, MGAT5, MACROD2, FNDC3A, PARP14, MYLK, OGDH,
CHST15, MYO10, RRM2, MICAL2, MAST4, EZH2, ZC3H12B, RIMS2, CEP128, FLRT2, DNAJC6, LRBA, KIF21A, ELL2, SETBP1, PITPNC1, PCBP3, SPDYA, TLE4, CFAP161, MAGI2, CRYBG3, TOP1, ZBTB38, ARHGAP22

Decreased expression (100):
- GAPDH (glyceraldehyde-3-phosphate dehydrogenase)
- VIM (vimentin)
- TMSB10 (thymosin beta 10)
- HSP90B1 (heat shock protein 90 beta family member 1)
- HSPA5 (heat shock protein family A (Hsp70) member 5)
- IGFBP3 (insulin like growth factor binding protein 3)
- FTL (ferritin light chain)
- MT2A (metallothionein 2A)
- TPM4 (tropomyosin 4)
- CXCL8 (C-X-C motif chemokine ligand 8)
- PTMA (prothymosin alpha)
- FN1 (fibronectin 1)
- RPS6 (ribosomal protein S6)
- NDRG1 (N-myc downstream regulated 1)
- HLA-B (major histocompatibility complex, class I, B)
- RPS8 (ribosomal protein S8)
- P4HA1 (prolyl 4-hydroxylase subunit alpha 1)
- P4HB (prolyl 4-hydroxylase subunit beta)
- PDIA3 (protein disulfide isomerase family A member 3)
- TPT1 (tumor protein, translationally-controlled 1)
- B2M (beta-2-microglobulin)
- RPL35A (ribosomal protein L35a)
- GARS1 (glycyl-tRNA synthetase 1)
- PABPC1 (poly(A) binding protein cytoplasmic 1)
- HLA-A (major histocompatibility complex, class I, A)
- HSP90AB1 (heat shock protein 90 alpha family class B member 1)
- CANX (calnexin)
- GOLGA4 (golgin A4)
- SBF2 (SET binding factor 2)
- GNAS (GNAS complex locus)
- EIF1 (eukaryotic translation initiation factor 1)
- NUCKS1 (nuclear casein kinase and cyclin dependent kinase substrate 1)
- RTN4 (reticulon 4)
- PKM (pyruvate kinase M1/2)
- LMAN1 (lectin, mannose binding 1)
- RPLP1 (ribosomal protein lateral stalk subunit P1)
- AHNAK (AHNAK nucleoprotein)
- HSPA9 (heat shock protein family A (Hsp70) member 9)
- CALR (calreticulin)
- TGFBI (transforming growth factor beta induced)
- LRRFIP1 (LRR binding FLII interacting protein 1)
- HILPDA (hypoxia inducible lipid droplet associated)
- RPL34 (ribosomal protein L34)
- IGF2 (insulin like growth factor 2)
- RPS13 (ribosomal protein S13)
- RPS19 (ribosomal protein S19)
- RPL37A (ribosomal protein L37a)
- RPLP2 (ribosomal protein lateral stalk subunit P2)
- MAP1B (microtubule associated protein 1B)
- RPL28 (ribosomal protein L28)
- NAMPT (nicotinamide phosphoribosyltransferase)
- RNF216 (ring finger protein 216)
- IGFBP5 (insulin like growth factor binding protein 5)
- PRRC2C (proline rich coiled-coil 2C)
- S100A6 (S100 calcium binding protein A6)
- PGK1 (phosphoglycerate kinase 1)
- RAB1A (RAB1A, member RAS oncogene family)
- ZCCHC7 (zinc finger CCHC-type containing 7)
- RBPJ (recombination signal binding protein for immunoglobulin kappa J region)
- SEC61G (SEC61 translocon subunit gamma)
- CHCHD2 (coiled-coil-helix-coiled-coil-helix domain containing 2)
- S100A10 (S100 calcium binding protein A10)
- GOLGB1 (golgin B1)
- KPNB1 (karyopherin subunit beta 1)
- RAB7A (RAB7A, member RAS oncogene family)
- CD99 (CD99 molecule (Xg blood group))
- SEPTIN7 (septin 7)
- SLC7A11 (solute carrier family 7 member 11)
- FAM13A (family with sequence similarity 13 member A)
- INHBA (inhibin subunit beta A)
- KDELR2 (KDEL endoplasmic reticulum protein retention receptor 2)
- ANKRD11 (ankyrin repeat domain 11)
- TTC3 (tetratricopeptide repeat domain 3)
- CKAP4 (cytoskeleton associated protein 4)
- PIK3C2A (phosphatidylinositol-4-phosphate 3-kinase catalytic subunit type 2 alpha)
- COPB1 (coat protein complex I subunit beta 1)
- SEMA5A (semaphorin 5A)
- ENO1 (enolase 1)
- MORF4L2 (mortality factor 4 like 2)
- RACK1 (receptor for activated C kinase 1)
- LDHA (lactate dehydrogenase A)
- NF1 (neurofibromin 1)
- CBX3 (chromobox 3)
- HIP1 (huntingtin interacting protein 1)
- CADM1 (cell adhesion molecule 1)
- CLMP (CXADR like cell adhesion molecule)
- NOP58 (NOP58 ribonucleoprotein)
- SRP54 (signal recognition particle 54)
- MDM2 (MDM2 proto-oncogene)
- SETD5 (SET domain containing 5)
- TIMP1 (TIMP metallopeptidase inhibitor 1)
- MAP3K2 (mitogen-activated protein kinase kinase kinase 2)
- GLG1 (golgi glycoprotein 1)
- RRBP1 (ribosome binding protein 1)
- RPL37 (ribosomal protein L37)
- USP36 (ubiquitin specific peptidase 36)
- UBE2K (ubiquitin conjugating enzyme E2 K)
- RPL31 (ribosomal protein L31)
- CALU (calumenin)
- S100A9 (S100 calcium binding protein A9)
